# ZNF597

Organism: Homo sapiens
Source: CM4AI KOLF21J CRISPRi Gene Perturbation Atlas, Harmonizome

Up-regulated genes (260):
VIT, MRC1, PAGE4, ART4, HESX1, DMRT1, DNAJC5G, ANKRD34A, PYDC1, PCDHA3, GDF6, C7orf57, H1-4, SDS, B3GNT8, ITGB7, H4C12, SERTM2, LOC107986837, ADAM22, LRRN4, KCTD20, PCDHA10, ZYG11B, WFDC10A,
TBC1D19, TEX55, PRKCH, SBSN, OR4E2, DMRTC2, S100A14, MEIKIN, ACAD9, NHERF4, HMGB4, SLC6A3, SMIM36, TGM1, CAMKMT, KLHL14, MT1M, CAMK2B, SLC39A12, TBCK, SIK2, FIBIN, TMEM38A, ELFN2, SAG,
CYP2A6, MUC22, ICAM1, FOXN4, OR1B1, GNG5B, GATA6, RPS27, METAP2, PRM1, NNMT, SIMC1, RSPH4A, SPACA1, C16orf78, OR5A1, ZC3H11B, SLC6A2, ALDH3B2, BRD2, TSGA13, ESPNL, RPA4, RNASE6, CDC7,
C4orf50, EOMES, BTNL3, FAM228A, B3GAT3, POLH, TRMT9B, HNRNPD, OCRL, LINC02798, GIPC3, SLC30A4, C3orf80, PPDPFL, TNFSF4, LYZL6, P2RX6, PRMT9, HES2, PAX7, HBZ, STAMBPL1, DEFB119, OLIG1, MORC1,
TINAG, CGREF1, KCNN4, HHEX, SLCO2B1, CES5A, SLC22A25, TTR, TUBB4A, BEST3, WNT9B, CDRT15, VWA3B, SLC22A9, KCNS1, ANKRD63, GJD2, CCND2, HTR3E, SLC16A2, PIGG, TMEM236, SULT1A4, PON1, TSSK6,
GBP3, MAP3K7CL, DNAJC5B, TM7SF2, SPDYE4, AWAT1, TBC1D26, H1-6, CLEC14A, SMIM35, GSPT2, ROPN1B, OR6J1, UBE2NL, SOAT2, CFAP206, DUSP29, TMPRSS11A, MBOAT2, VSX2, ARHGAP15, NMUR1, C11orf42, TREX2, ZNF407,
TMEM203, MAP3K19, SYNE3, KCNG4, UPB1, SLC25A2, EFCC1, NAT16, COX8C, OPRM1, TNFSF9, FXYD3, PRR22, ZNF778, RB1CC1, NIPSNAP3B, SPP1, OR51G2, MEST, SPDEF, XCR1, CARD9, TSPAN19, SIRT1, CD300LG,
ITGA5, APBB1IP, SOX11, SNTN, CELF3, ALDOB, FSHR, OR13A1, FLI1, ACTR3C, PGR, DEFB135, OR52K1, CLDN9, SNX15, CAD, DYNLT1, GC, ABCA12, CYP4A22, DAPP1, FBXO40, PLP2, EPPIN, TUBB1,
MYOCOS, GOT1, CHIT1, NOBOX, CEP128, CAPN14, E2F6, TMEM129, CMPK2, QTRT2, TMEM52B, MMGT1, PGC, MKRN3, KBTBD4, GHDC, WDR45B, SLC1A7, PGAM4, ADIRF, NHLRC1, GOLGA8R, ATP5MGL, H2BC12, CMTM2,
TBC1D21, TMEM217, NUP42, HBA2, GPATCH1, HDAC10, CFAP126, CHRNA1, FBL, LRRC32, MAP3K3, KLF2, ITGB2, NLRP11, PEG10, PRSS57, TEX46, EPHA2, MST1R, UBXN10, GJA3, MDGA1, OTOP1, IZUMO3, CFAP119,
ENTHD1, ZNF547, RAB43, C17orf113, NKX3-2, SIDT1, CCN3, SACK1A, CTXND2, PCDHA2
